Organism: Homo sapiens
Source: Enrichr library LINCS L1000 Chem Pert
Set type: genes differentially expressed after treatment with a drug or compound
Resource: https://clue.io/

Up-regulated or higher (66):
ACAD8 ACOT9 ADCY9 AHSA1 AHSG ALPG ANAPC13 APOA1 APOOL ARHGEF6 BBX CACNA1D CACNA1I CD164 CD53 CD55 CDH4 CDK10 CLN8 CPA2 DICER1 DTNA ECEL1 FAM234B FLAD1
GJD2 GRK6 HAVCR1 HAX1 HBB HNRNPA3 HUNK HUS1 IDH3G IGFALS INE1 ITGB4 ITGB5 JUN KCND3 KLHL20 LDB3 LIMK2 LOC145678 LPAR2 MPP3 MRPL24 NOX4 NPAS1 NPAS2
NPR2 NRCAM NSUN6 OGG1 PMAIP1 PMS2P3 PPFIBP2 PPIA PSMA7 PUS7L RETREG2 RETSAT TAF6 TCF12 TEAD3 WDR59

Down-regulated or lower (66):
CBX8, HDAC6, ASGR2, NCK2, SKIC2, ZNF862, CYTH1, AMDHD2, CHKA, KLHL21, GRB10, IFNA2, ICAM3, CEP43, PTK2B, BCR, FBXL6, CD33, BHMT2, CLTB, GAPDH, RAB3GAP1, ARHGAP28, SDHB, EIF4EBP1,
SORBS3, SMNDC1, AMPD3, USP14, ENGASE, CLDN18, CALML5, TASOR2, IGF2R, APOE, BAD, CENPC, RECK, BAG3, CALM1, ESRRA, HFE, AUP1, CHM, ADH5, SCP2, HOOK1, MAP2K5, PSMD2, CD4,
PHGDH, DDX19A, BCAT2, CLASP2, CDC25B, BCL7B, EML3, CASP6, JADE2, CA12, E2F5, FAM53C, ZNF821, CRB1, EIF4E2, TIMP2

Gene list: CPC014 ASC 24H-BRD-A11702965-10.0
